Organism: Homo sapiens
Source: DSigDB
Evidence: expression signature from Connectivity Map microarrays

Down in HL60 cells (411):
ABCC4, ABCC5, ABCD3, ACACA, ACVR2B, ADGRA3, ADM, AGPAT5, AHCY, AKAP1, ALCAM, ANXA2, APP, ARB2A, ARHGAP19, ARHGEF10, ASB1, ASB13, ATAD2, ATF5, ATP2A2, ATP6V1G2-DDX39B, BAHCC1, BCL11A, BCL2,
BICD2, BNIP3L, BTBD18, C1orf216, C2CD2, CAD, CADM1, CALU, CAMKK2, CAMLG, CAMSAP1, CAPN15, CAPRIN2, CASK, CBX5, CBX6, CCDC93, CCND2, CCNE1, CCNE2, CCNJ, CCZ1B, CD302, CD9, CDC42BPA,
CDC50A, CDK19, CDT1, CEL, CEP152, CERK, CFDP1, CHAC1, CHPF2, CLGN, CLIC4, CMPK1, CNOT1, COX20, COX7C, CREBZF, CRTAP, CSNK1E, CSNK2A1, CTH, CTSG, CUL3, DAG1, DCUN1D4, DDX39B,
DDX3X, DEAF1, DERL1, DGCR8, DHCR24, DHFR, DICER1, DIDO1, DLG1, DPY19L2P2, DPYSL2, DSCC1, EIF1AX, EIF2AK2, EIF3M, EIF4A1, ELOVL5, ENO2, ENTPD1-AS1, EP400, EPM2AIP1, EPRS1, FADS1, FAM168B, FAM20B,
FAM3C, FASN, FAT1, FBXO16, FEN1, FHL1, FN1, FUT4, FZD5, G3BP2, GATA2, GET1, GFOD1, GOLGA6L10, GOLGA6L3P, GOLGA6L4, GOLGA6L5P, GOLGA6L9, GPD1L, GPNMB, GRB10, GUSBP3, GUSBP9, H2AZ2, HACD2,
HEATR1, HEG1, HELLS, HIC2, HILPDA, HK2, HLTF, HMGA2, HMGCR, HMGCS1, HNRNPA0, HNRNPA1, HNRNPL, HSPA13, HSPA8, ICMT, IDH2, IFT25, IGF1R, IGF2R, INSIG1, IPO5, IPO7, ITGAV, ITGB1,
JAG2, JPT2, JRK, KANK2, KBTBD11, KCTD12, KIAA0485, KIAA0930, KIF21B, KLF11, KMT2A, LAPTM4B, LARP1, LDLR, LINC00342, LINC00597, LIPA, LOC100130872, LOC100272216, LOC100653061, LOC101060363, LOC101060429, LONRF1, LPGAT1, LRP8,
LRRC37A2, LSS, LY75, LY75-CD302, MACIR, MAN1A2, MARCHF6, MARS1, MAT2A, MCM3, MCM3AP-AS1, MDN1, MEGF9, MFHAS1, MGAT5, MIR1306, MIR1908, MLEC, MMD, MPHOSPH9, MSMO1, MTCL2, MTDH, MTMR1, MYBL2,
MYC, MZT2B, NACC2, NAP1L1, NDST2, NETO2, NGLY1, NPC2, NR2F6, NRIP3, NSD2, NTAQ1, NUP205, NUP210, OAT, OPA1, ORAI2, OXCT1, P2RX5-TAX1BP3, PABPC4, PALB2, PANK3, PARP1, PATZ1, PAXIP1,
PBX3, PCGF2, PCK2, PCLAF, PDCD6, PDXK, PDZD8, PGAP1, PGRMC2, PHF20, PIEZO1, PIK3C2A, PIP4K2B, PKD1, PKD1P1, PKD2, PKM, PKNOX1, PLCXD1, PLXNA1, POLQ, PPAT, PPIA, PRDM13, PRELID3B,
PRKCA, PRKD3, PRKDC, PRKX, PRKY, PRNP, PRPS2, PRRC2B, PSAT1, PTGER4, PXMP2, QKI, RAB4A, RACK1, RAD54L, RASA1, RBCK1, RBM12, RBM4, RCN2, RGS16, RHOBTB3, RMND5A, RNASEH2B, RNF44,
RNGTT, RPA1, RPL10, RPL17, RPL17-C18orf32, RPL23, RPL28, RPL37A, RPS21, RPS6KA2, RRAGD, RRM2, RRP1B, RUFY2, RUFY3, RUNX1-IT1, SACS, SBNO1, SC5D, SCAF4, SCAMP1, SCD, SCML1, SEC61A1, SEL1L,
SEPTIN11, SET, SF1, SH2D3C, SIVA1, SKP2, SLC16A1, SLC16A3, SLC1A5, SLC25A32, SLC25A6, SLC38A1, SLC39A14, SLC39A6, SLC4A7, SLC5A3, SLC6A10P, SLC6A8, SLC7A1, SLC7A11, SLC7A5, SMC5, SNHG3, SNORA21, SNORA48,
SNORA67, SNORA70, SNORA73A, SNORD10, SNORD14C, SNORD14D, SNORD58A, SNORD58B, SNORD58C, SNORD84, SNORD95, SNORD96A, SNX6, SORL1, SOX4, SPCS3, SPEN, SPHAR, SPON2, SPP1, SQLE, SRSF1, SS18L1, STC2, STX2,
STXBP1, SUN1, SUPT16H, SYNE3, TAF1D, TAF9B, TASOR2, TAX1BP3, TBC1D30, TBL1X, TENT4A, TFRC, TLCD3A, TMEM106C, TMEM158, TMEM63A, TMEM97, TNF, TNFAIP1, TOMM20, TRIM14, TRIM66, TSN, TTC3, TTC3P1,
TUBB, TUBB6, UAP1, UBE2I, UBE3C, UBE4B, UBL3, UNC119B, UNG, URB2, URI1, USP22, USP34, USP46, USP7, VAT1, VCAN, VDAC1, VLDLR, VPS13A, VPS37A, VSIG4, WBP2, WDR6, WEE1,
WRN, WSB2, WT1-AS, XRCC2, ZBED4, ZBTB44, ZBTB7A, ZC3HAV1, ZMAT3, ZNF395, ZNF516

Up in HL60 cells (767):
ABCA1, ABCB1, ABCB4, ABHD5, ABRAXAS2, ACBD3, ACP2, ACP6, ADAM8, ADAMTS5, ADGRE2, ADORA2A, ADPRM, AFG2B, AFTPH, AHR, AKAP13, AKAP8L, AKIP1, ALKBH1, AMACR, AMIGO2, AMPD3, ANKRD55, AP3S2,
APPBP2, AREG, ARHGAP25, ARHGEF3, ARID4A, ARID5B, ARIH1, ARK2N, ARL4C, ARMCX5, ARPIN-AP3S2, ASF1A, ATAD2B, ATF3, ATF7IP, ATG101, ATP10D, AURKA, AVL9, AVPI1, AXL, BAG3, BASP1, BBS10, BCL2A1,
BCL3, BCL6, BCLAF1, BDNF, BET1, BIN3, BIRC3, BLTP3B, BNIP1, BRAP, BRF2, BTG2, BTN2A1, C10orf88, C1orf50, C1QTNF3, C1QTNF3-AMACR, C21orf91, C5orf22, CACNA2D3, CASP1, CASP10, CASP9, CBLL1, CBX4,
CCL20, CCL4, CCNL1, CCR1, CCR2, CCRL2, CD101, CD244, CD38, CD83, CD84, CD86, CDA, CDADC1, CDC37L1, CDK17, CDKN2A, CDKN2AIP, CDR2, CEBPE, CENPC, CEP135, CEP63, CFLAR, CGRRF1,
CHIC2, CHKB-CPT1B, CHST2, CHTOP, CLK4, CLN3, CLN5, CMAHP, CNOT4, COIL, COL15A1, COL4A2, COQ10B, COQ2, CPT1B, CRCP, CREB1, CREM, CRNKL1, CRYBB2, CRYBB2P1, CRYBG1, CSF2RA, CSTF1, CTSK,
CX3CR1, CXCL8, CXCR3, CXCR4, CXCR5, CYLD, CYP1B1, CYTH4, DACH1, DAPP1, DBT, DDX52, DEDD, DENND4A, DET1, DGKZ, DGUOK, DHRS7B, DHX29, DHX9, DNAH17, DNAJB2, DNAJB4, DNTTIP2, DOK1,
DOP1A, DSE, DTNA, DTWD1, DUSP1, DUSP10, DUSP11, DUSP12, DUSP2, DUSP4, DUSP6, DXO, DYNLT1, EAPP, EGR1, EGR2, EGR3, EGR4, EHD1, EIF5, ELF1, ELP3, ENPP2, EPB41L3, ERCC4,
ETS2, EXOSC7, FADD, FAM13B, FAM149B1, FARS2, FBXL5, FBXO28, FBXW4, FCAR, FCGR2A, FCGR2C, FCMR, FES, FILIP1L, FMO5, FOS, FOSB, FOSL2, FPR1, FRMD4B, FTH1, FUCA1, G0S2, GABARAPL1,
GABARAPL3, GADD45A, GADD45B, GALK2, GAS7, GBP2, GEM, GIGYF2, GIMAP6, GIN1, GIT2, GK, GLIPR1, GNA13, GORASP1, GPATCH1, GPATCH3, GPATCH8, GPHRA, GPHRB, GPN2, GPR18, GPR183, GPR65, GRAMD1B,
GTF2B, H1-0, H1-10, H1-2, H1-4, H2AC11, H2AC12, H2AC13, H2AC15, H2AC16, H2AC17, H2AC18, H2AC19, H2AC6, H2AC7, H2BC10, H2BC12L, H2BC21, H2BC4, H2BC5, H2BC6, H2BC7, H2BC8, H2BC9, H3-3A,
H3-3B, H3C1, H3C10, H3C11, H3C12, H3C2, H3C3, H3C4, H3C6, H3C7, H3C8, H4C1, H4C11, H4C12, H4C13, H4C14, H4C15, H4C16, H4C2, H4C3, H4C4, H4C5, H4C6, H4C8, H4C9,
HAL, HBEGF, HBP1, HCAR3, HCFC2, HIF1A, HIVEP1, HIVEP2, HLX, HOMER1, HOXA1, HOXA10-HOXA9, HOXA5, HOXA9, HRH1, HSPBAP1, HUS1, ICAM1, ICAM2, ID2, ID2B, ID3, IER2, IER3, IER5,
IFFO1, IFIH1, IFNGR1, IFRD1, IFT74, IKBKE, IL10RA, IL12B, IL16, IL18RAP, IL19, IL1A, IL1B, IL1R1, IL1RN, IL23A, IL24, IL2RG, IL6ST, ING3, INHBA, INPP4B, INTS12, INTS6, IP6K1,
IPCEF1, IRAG2, IRAK3, IRF1, IRF2, ISG20, JAK2, JMJD6, JOSD1, JUN, JUNB, KANSL2, KAT5, KCNK10, KCTD7, KDM6A, KHDRBS1, KIAA0513, KIF18A, KIN, KLF10, KLF2, KLF4, KLF6, KMO,
KPNA5, KRCC1, KRT10, KYNU, LAIR1, LAMB3, LAMP5, LARS2, LAX1, LCP2, LDAH, LDLRAD4, LIF, LILRA2, LINS1, LOC100129924, LOC100630923, LOC100996792, LPAR1, LPXN, LRP5L, LRRC37A, LRRC37A2, LRRC37A3, LRRC37A4P,
LYN, MAD2L1BP, MAFF, MAIP1, MALT1, MANBA, MAP2K3, MAP3K14, MAP3K8, MARCHF7, MBD4, MCL1, MCM9, MCTP2, MED17, MED18, MED27, MED6, MEF2C, METTL22, MINDY3, MIR1304, MIR196B, MIR4738, MORC3,
MR1, MRFAP1L1, MRPL46, MRPS31P5, MTERF1, MTF1, MTF2, MTHFD2L, MTRR, MX2, MYNN, MYO5C, MYOF, N4BP1, NADK, NAMPT, NAT1, NCALD, NCOA2, NCOA3, NDEL1, NEK3, NEMF, NEMP1, NFAT5,
NFE2L2, NFIL3, NFKB1, NFKB2, NFKBIA, NFKBIE, NFRKB, NGDN, NLRP3, NME6, NOD2, NR1H3, NR4A1, NR4A2, NR4A3, NRBF2, NSFL1C, NSUN3, NUAK2, NUFIP1, ODR4, OLR1, ORC5, OSBPL11, OSM,
PANK2, PANK4, PAOX, PARL, PCGF1, PDE4B, PDE4D, PDK1, PER1, PEX12, PEX13, PEX3, PEX7, PGS1, PHF20L1, PHLDA1, PIBF1, PICALM, PIGB, PILRA, PIM2, PKIG, PLA2G4A, PLAU, PLAUR,
PLCB4, PLCL2, PLD1, PLEKHA2, PLEKHA5, PLEKHO2, PLSCR1, PMAIP1, PNRC2, POLM, POLR3F, POMZP3, PPCDC, PPFIBP2, PPIF, PPM1D, PPP1R15A, PPP1R16B, PPP3CC, PRDM1, PRDM10, PRKAB1, PRKACB, PRKCZ, PRKRIP1,
PRPF4, PSEN1, PSPC1, PSTPIP1, PTBP2, PTGS2, PTP4A1, PTPN22, PTPRO, PTX3, QDPR, R3HCC1L, RAB11FIP1, RAB20, RAB5A, RAB9A, RABGEF1, RABGGTB, RANBP2, RASA2, RASSF1, RBM14-RBM4, RBM23, RBM4, RBM47,
RBM48, RBM5, REEP1, REL, RELB, RGPD3, RGPD4, RGPD5, RGPD6, RGPD8, RGS13, RGS2, RHOB, RHOH, RIC8B, RIN3, RIPK1, RIPK2, RIT1, RNASE6, RNASEL, RNF111, RNF146, RNF25, RNF6,
RNFT1, RPP38, RPS6KB1, RRN3, RRN3P1, RRN3P2, RRP8, RSRC2, RUBCNL, SAMSN1, SAP30, SASH3, SAT1, SATB1, SCYL3, SEC23IP, SEC62, SERPINB2, SERPINB8, SFPQ, SGK1, SH2D2A, SH3BP5, SH3TC1, SHOC2,
SIDT1, SIGLEC7, SIK1, SIK3, SIPA1L1, SIRPB1, SIRT1, SLA, SLC16A10, SLC22A4, SLC25A20, SLC2A6, SLC30A1, SLC31A2, SLC38A6, SLC9A8, SMG7, SMG8, SMG9, SMIM7, SMPDL3A, SNAI1, SNHG17, SNIP1, SNORA1,
SNORA18, SNORA32, SNORA40, SNORA8, SNORD5, SNRK, SNRNP35, SNX11, SOCS3, SP140L, SPATA7, SPECC1L-ADORA2A, SPRY1, SPRY4, SPTLC2, SRBD1, SRRT, ST3GAL6, ST7L, STK17A, STK17B, STX11, STX18, STX1A, SUSD6,
SYNJ1, TACO1, TAF1A, TAF1D, TANK, TAPBPL, TARP, TBC1D3P1-DHX40P1, TBL2, TECPR2, TERF2, TFEC, TGFBR3, THADA, THAP9-AS1, THBS1, THBS4, THEMIS2, THSD1, THUMPD2, TIGAR, TIPARP, TLK2, TLR1, TLR4,
TMEM156, TMEM260, TMEM63A, TMF1, TNFAIP3, TNFAIP6, TNFRSF10B, TNFRSF1B, TNFRSF21, TNFSF10, TNFSF12, TNFSF12-TNFSF13, TNFSF13, TNFSF14, TNFSF9, TOGARAM1, TOP3B, TOR1AIP1, TP53BP1, TRAC, TRAF3IP2, TRAF3IP3, TRAF6, TRAFD1, TRAJ17,
TRAPPC2, TRAV20, TREM1, TRGC2, TRIB1, TRIM21, TRIM23, TRIM24, TRIM38, TRIM68, TRIT1, TRMO, TRMT1L, TSC22D1, TSC22D2, TSC22D3, TTI2, TUFT1, TUT7, TWF1, TXNIP, TXNL4B, TYW1, UBAP1, UBE2H,
UEVLD, UIMC1, UPF2, USP15, USP25, UVRAG, VAMP4, VRK3, WDR26, WDR73, YAF2, YY1AP1, ZBTB48, ZFAND5, ZFP36, ZFYVE16, ZKSCAN3, ZKSCAN4, ZKSCAN5, ZMYM5, ZMYM6, ZNF10, ZNF134, ZNF14, ZNF140,
ZNF155, ZNF16, ZNF175, ZNF184, ZNF200, ZNF211, ZNF222, ZNF223, ZNF227, ZNF230, ZNF24, ZNF253, ZNF267, ZNF274, ZNF280D, ZNF281, ZNF302, ZNF304, ZNF322, ZNF329, ZNF35, ZNF350, ZNF394, ZNF408, ZNF410,
ZNF510, ZNF536, ZNF557, ZNF571, ZNF606, ZNF654, ZNF671, ZNF79, ZNF8, ZP3, ZRSR2, ZSCAN12, ZSCAN16, ZSCAN26, ZSCAN31, ZSCAN32, ZSCAN9

Down in MCF7 cells (201):
MEGF9, PIK3R1, SQLE, SCD, LBR, CELSR2, UBL3, DERL1, CDC50A, DNAJA1, CD44, RPL23, CRTAP, SNORA67, RNF38, GAN, SNORD96A, REEP1, RPL17, SNN, SLC38A2, EIF1AX, HSPA1A, HECA, EIF4A1,
HSPA1B, HNRNPA0, DPY19L1, PAPSS2, AGPAT5, USP46, CALM1, RPL31, DIP2C, RASA1, GJA1, MAGEH1, RAB5B, PGRMC2, GPR137B, AGAP1, DPYSL2, ADCY9, CBX5, ABCD3, SKP2, CAMKK2, CUL3, LOC100272216, SNORD95,
THAP12, DKFZP586I1420, CCNE2, METTL3, HSPA13, SLC7A11, ABHD2, RPL37A, ERMP1, PRKY, UNKL, USP7, SNORA21, MMP16, SPCS3, DESI2, SUMO3, RUFY2, FAM20B, SNHG3, MAT2A, LAMP2, UBE4B, GNAQ, SLC5A3,
ADCY1, MARCKS, CACNG4, RPL17-C18orf32, LDLR, EGLN3, ZMAT3, PDXK, MAN1A2, LIPA, NUP210, SNORD58A, BICD2, ATP2A2, CROT, SNORD14C, MARCHF6, KDELR3, SPHAR, HNRNPA1, SEL1L, E2F3, BNIP3L, PDK3, AMIGO2,
EFCAB14, OPN3, MGAT5, CDK19, PICALM, RHOQ, NACA, INSIG1, HTATIP2, ERVMER34-1, PCGF3, NRCAM, TIAM1, FUT9, GPD2, FAM3C, POLQ, PLEKHB2, HHEX, RAB22A, ADGRA3, ARB2A, EIF3M, FAM114A1, SNORD58C,
PDCD2, TAF1D, MBNL1, PKIA, SAR1A, MTCL2, MED28, SLC39A8, C6orf120, SCAMP1, SNORD14D, CBX6, INSR, TMEM123, SERINC5, DEGS1, DLG1, HSPA8, CALU, EIF2AK2, SLC9A2, STAM, CANX, SLC6A14, CD46,
PRSS23, PPIA, APAF1, MCAM, NETO2, FZD5, CAMSAP1, GET1, RAB4A, DKK1, BCL2, SLC7A1, CCNG1, TMEM164, RPL10, FOXN3, SLC38A1, SACS, SNORD10, PDZD8, SNORA73A, SNORA70, RACK1, SNORA48, ENDOD1,
MLEC, LOC101060363, TFDP1, RIMS3, ZC3HAV1, SNORD58B, CA12, MKRN1, CREBZF, PDLIM1, DDX3X, HSPA2, MCM3AP-AS1, LPCAT1, EGR3, CCNE1, RAB31, H2AZ2, EIF4EBP2, PRKX, IGF2R, SBNO1, GORASP2, TBC1D16, URI1,
LGR4

Up in MCF7 cells (810):
VWA8, AKAP8L, ZBTB1, AGAP11, PIK3CD, CARD14, SNORA81, ZNF274, AFG2B, AARSD1, RGS2, USP36, H4C5, LOC101060389, KRABD4, BRF2, KRT7, ARK2N, GIN1, ZNF45, SMG7, DZANK1, PHLDA1, PCF11, SLC22A4,
GPATCH8, KLF10, NR3C1, RBM39, ZNF518A, SNORA18, CROCCP2, PFDN4, PELI1, MT1G, LOC101060581, TBC1D3F, WDR33, ING3, H2BC12, NBPF12, SYNGR3, ZNF282, SH2D3A, DDIT3, HIVEP1, CLBA1, PTGES3L, CYP1B1, TCHH,
GGA3, POLG2, KDM6A, ZCCHC8, H2BC7, TMEM231, H2BC8, GUSBP9, HINFP, TXNL4B, SNORA8, VPS33B, LMCD1, H2AC14, ZNF79, KLHL26, SP2, TOGARAM1, JMJD6, MAB21L4, PNRC1, PRKAB1, H2AC12, H1-0, ARHGEF40,
PLAU, CCN2, H3C4, SHB, PTGES3L-AARSD1, WDR73, CYLD, ITGAM, HUS1, PTK6, METTL22, LRP5L, PTCD2, SNORD2, CLASRP, HMG20A, TRAF2, LGALS8, FAM193A, ZSCAN9, SNORD5, C1QTNF3, PRPF39, METTL25B, KLF11,
CHKB-CPT1B, NSUN6, APBA3, RANBP17, MAP3K14, ZNF8, H3C1, SEC61A2, H4C8, ING1, LOC101060181, NEK9, PTBP2, AHI1, TRAF4, SAT1, CNKSR1, TAP1, SFT2D3, GAD1, TXNIP, H3C12, SH3BP2, HSF2, NEK1,
CCL20, NAB2, H2AC25, ZDHHC11, PRPF3, AKAP17A, THAP9-AS1, ZNF408, TBC1D31, CENPC, RNFT1, RNF111, PARP16, ZNF510, GCFC2, GPRC5C, PCDH8, ZNF276, ABCA5, PANK4, ATF3, SNAI2, POLR1HASP, ZNF839, H1-3,
PLGLB2, AGAP10P, MTAP, NUAK1, ZNF606, DDX42, SCAPER, PPP4R3A, ARID3B, CPT1B, LOC101060596, H4C3, ZNF682, TUT7, SLC9A8, DRC4, ZNF266, ZNF430, EFNA1, CASP3, NBPF9, CLN5, ELF3, MYNN, TTC12,
SIRT4, SREK1, RGPD6, ZNF14, BATF, SDHAF1, AVPI1, CFAP44, PSMB9, WDR5B, GADD45G, DSE, ID3, TTC23, BLTP3B, CLK4, AGAP9, RIPK4, BAZ2B, H2BC17, MAU2, MID1IP1, ZNF767P, H2AC19, HCFC2,
EPHB3, ZNF140, SPAG1, ZNF750, ADM, GMEB2, TUBGCP5, SLC7A5P1, NBPF1, ICAM1, ALG13, S100A8, RNF25, PDE4DIP, NLE1, ZRSR2, SLC12A7, BBS1, ZNF20, NBPF11, DHX35, NFKB2, NR1D2, SIK1, PIGA,
EDRF1, TRMT11, PATZ1, AGAP6, REL, ZXDC, RGPD5, JUNB, FUT1, C2CD3, LIAS, JAG1, RAB9A, H2AC15, FSTL3, BRD2, PLGLB1, LOC100630923, ZNF350, PRKRIP1, RAB20, NR1D1, CYP1A1, DBP, H3C6,
INPP5E, SETDB1, KLHL20, MT1X, ZNF821, KDM4C, H2BC11, MCF2L, IRF2, WBP4, PPP1R13B, NFKBIE, H4C9, H4C11, DNAJC6, YY1AP1, TRMT13, ZNF592, TSTD2, DUSP1, DENND4C, FLVCR2, CDK17, C10orf88, DET1,
SUPT20H, PPM1D, SCAF8, TRPC1, KDM3A, OVOL1, NCALD, STYK1, NUP42, H2AC16, SMAD6, CDK11B, FBXL5, ZNF184, LPXN, IRF1, SOX9, GATA6, MIR637, BMS1P1, MIR1248, YJU2B, IFNGR1, NBPF7P, NKX3-1,
USP15, H2AJ, MT1H, H4C15, ARID4A, FOS, TOP3B, TNFAIP2, BTN2A1, ZNF263, TRIM16, TMEM260, PRR3, AGAP4, ZNF451, TYW1, DUSP8, IQCB1, H2AC7, H2BC5, TEX14, CWC25, TRA2B, PPP1R12B, PMAIP1,
ZNF44, HSD17B11, RIOK3, SLC16A6, PLEKHA5, ABCA11P, CDK10, GPATCH1, SRCAP, DUSP4, PIK3R3, AP5Z1, EFNA3, H2BC6, NUAK2, LOC101060321, LOC100996761, PLLP, GABBR1, GON4L, HOXC13, H4C1, MCL1, KIAA0753, CRYBB2P1,
BRAP, PDLIM2, RAD52, ZKSCAN4, CCNO, SFPQ, FOXO1, BIK, ATF4, TFB1M, ATXN2, TMC6, SLC11A2, SLC7A5P2, PDGFB, ZC2HC1C, MIR1304, GRB7, AMOTL2, UIMC1, UBD, ID2B, HIVEP2, KCNMB3, LOC100129924,
SLC29A3, SCYL3, CYP4B1, IL32, PLPP3, TSPYL2, TRPV1, SNAPC4, PPFIA3, RYBP, SLC30A1, ACP6, SAXO6, GOSR1, NFAT5, PER2, FIRRM, ITPKC, SMG9, LTB, ZNF7, H3C8, LINC00963, TMOD1, E4F1,
RIPOR1, BMS1P4, DMPK, MAP3K13, TOE1, SPRY4, DDI2, FBXO38, RPP38, H4C14, TUBG2, PHKG2, H4C12, MINDY3, GLYR1, THUMPD2, IER3, NVL, STX1A, KDM7A, BMAL1, ZFP36, SLC2A6, SMIM7, SNORA63,
ZNF625-ZNF20, KHDRBS1, POFUT2, AGAP5, ILKAP, SRBD1, IRF7, LINS1, LOC81691, AKIP1, SYNJ1, LIMK2, H3C7, MSH5-SAPCD1, MAFB, SNCAIP, DHRS2, MARCHF7, DAPK3, SNORA1, PIBF1, HOXC6, IFT38, SNORA4, CYP26A1,
SUGP1, PPL, BANP, H3C2, PI4K2A, ZNF557, ST3GAL5, VAMP4, ZNF329, SNORA40, DMXL2, HES1, SERTAD2, GTF2B, MRPS31P5, OR2B6, RND1, DZIP3, ZFP30, ZDHHC11B, MMD, MTMR11, MAFF, KMO, ZNF180,
PILRB, SNAPC1, SNHG32, ZNF267, GPATCH2, IKBKE, PLA2G4C, PCLO, ALKBH1, SH3TC1, PMS2CL, CYP27B1, RAB33B, KLF6, FAM13B, SCAND2P, TMF1, POLM, RIGI, PPP1R15A, MTERF4, IL6, CNOT4, ARHGAP29, ZNF394,
OR7E91P, IRF9, SEMA3B, ZNF212, PCGF1, TICAM1, SIDT1, H2BC21, BCOR, H2AC4, SOCS2, ACVR2A, RABGGTB, ANGEL2, TGFA, TBC1D3C, MT2A, ENC1, ZNF137P, RCOR3, H3C10, VCPKMT, ZNF551, HROB, H4C6,
ZNF324, CCNL1, HERC2P9, ERV9-1, ADPRM, ZNF783, TRIB1, H1-2, HSPBAP1, RBM48, FGD6, C1orf50, IP6K2, TRMU, ELF4, CSPP1, RUFY1, DND1, TFAP2C, RBM5, TBC1D3H, MTO1, RNF113A, SPG11, H2AC13,
BHLHE40, THAP3, DCAF17, LDAH, PANK2, GGNBP2, PLEKHF2, TBC1D3P1-DHX40P1, DUSP10, YTHDC2, ZNF3, EDNRA, H2BC12L, IQCE, TSC22D1, EGR1, ANKMY1, CHTOP, THRA, METTL18, SAMD4A, H3C3, AOPEP, GOLGA1, CCNG2,
NFX1, SP140L, CCL2, MSH5, RARG, TAF1D, ST7L, NAXD, TPRA1, H4C2, CEBPD, NBPF14, SNORD45A, ZNF280D, ZBTB17, ZNF586, NR1H3, ZNF34, ZKSCAN5, SETD4, NEDD9, NBPF10, SOCS1, DDX11, R3HCC1L,
PSPC1, SNORA32, TRIM36, DLX2, SNORD45B, TRMO, TBC1D3, ATAD2B, ZMYM2, KRCC1, SMA4, ZHX2, TBX3, PTCH1, CDKN2AIP, ANKRD26, EXOSC7, H4C4, PIEZO1, JUN, ZNF134, RASSF1, ZNF268, DPP8, ZNF211,
TNS3, NBPF8, NFKB1, CEP290, C3, CACTIN, PLGLA, PRPF38B, H2AC18, ZBTB48, UVRAG, STRN3, GUSBP15, OPTN, LIN7B, DNMBP, SNHG17, NR4A3, ZSCAN31, SHPK, C2CD2L, RHBDD3, H2AC11, TBC1D8, ZNF10,
PMS2, NBPF15, PIK3IP1, CLK3, PER1, SNORD45C, ZSCAN32, SERPINB9, N4BP2L2, H2AC17, ZNF764, IFT88, ZNF335, ZNF16, CBX4, RELB, CLCN6, CRYBB2, TLK2, MTHFSD, ZNF26, TRIT1, ZSCAN12, ZMYM5, ZNF331,
NFKBIA, IFRD1, LRIG2, RGPD3, BHLHE41, GEM, GADD45B, MEIS1, ID2, ATP9B, RSRC2, H2AC8, BTN2A2, CDK11A, DDX31, H2BC4, EIF4A2, WDR47, LRCH3, TRAF6, ZNF467, VDR, RGPD4, RIBC2, ALDH3B1,
DUSP6, IER5, MICALL2, H2AC6, BCL3, THSD1, PLEKHG3, PHF21A, CCP110, AKAP8, TGDS, SIK3, VIPR1, ENO3, RRN3, PGS1, RBM4B, TMEM131L, LINC00623, MOK, LINC00921, ENOSF1, FAM193B, ZNF200, POLI,
DPY19L2P2, ERF, GADD45A, ZNF23, PEX1, EPHA2, CEP135, AGAP7P, ID1, IL6ST, ZNF24, RLF, ASB7, FRMD4B, CD83, MAP3K8, LOC100996724, HERC2P2, BIRC3, ERCC4, INTS6, ZNF654, ZNF544, CFLAR, LOC101060604,
H4C16, ZNF419, VPS11, TRAPPC2, KDM6B, ORC2, CASP9, OGA, CEP192, NAA16, H3C11, FBXL12, WWC1, NGLY1, ZNF669, LSG1, NKTR, FNBP4, DYNC2I1, TERF2, ZC3H7A, OVOL2, TNFAIP3, H2BC9, NME6,
EGR2, RNF146, ZNF571, KANSL2, GUSBP3, CLK1, RECQL5, TNF, RGPD8, H2BC10, PPP3CC, SAPCD1, PRSS22, FERRY3, ATXN7, SERTAD3, CISH, RHBDF1, TIPARP, CCN1, TFAP2A, DDIT4, VEZF1, IER2, ZNF227,
C2orf42, OFD1, TAF1A, TUFT1, GATA2, H4C13, FBXL6, ID4, MT1F, ZNF85

Down in PC3 cells (234):
ABCC5 ABCD3 ADAMTS1 ADGRA3 AGAP1 AGPAT5 AIDA AK4 ALCAM ALDH3A2 AMMECR1 ANKLE2 ARB2A ARHGAP19 ARPP19 ASPH ATP2A2 B4GALT5 BICD2 BNIP3L CALM1 CALM2 CALM3 CALU CAMSAP1
CANX CBX5 CCNE2 CD302 CD44 CD46 CDC50A CDK19 CERK CLIC4 CMTM6 COPS2 CPD CUL3 DCAF13 DCP2 DDX3X DERL1 DESI2 DICER1 DIDO1 DLG5 DPY19L1 EDEM1 EIF1AX
EIF2AK2 EIF4A1 EIF4EBP2 ELK1 ENDOD1 ERMP1 EXOC5 EXPH5 F2R FAM114A1 FAM168B FAM20B FAM3C FBXW2 FECH FOXN3 FST FSTL1 FZD4 GET1 GFOD1 GGA2 GNPTAB H2AZ2 HACD2
HDAC4 HDGFL3 HELLS HIPK2 HMGA2 HNRNPA0 HNRNPA1 HSPA1A HSPA1B HSPA8 INSR IQSEC1 ITGA2 ITGA6 KIAA0232 KIF5B KLHDC10 KRAS LAMP1 LAMP2 LBR LDLR LEMD3 LIMD1 LMNB1
LOC100129518 LPGAT1 LPP LRP12 LRRC37A2 LSM12 LY75-CD302 MACIR MAGT1 MAN1A2 MAP3K9 MARCHF6 MAT2A MBNL1 MBOAT2 MCAM MEGF9 MET METTL3 MEX3D MGAT5 MLEC MTDH NAB1 NACA
NACC2 NBEA NEBL NETO2 NID1 NOTCH2 NUBPL OPA1 PANK3 PCGF3 PDXK PDZD8 PEG10 PHTF2 PKNOX1 PLAGL1 PLEKHB2 POLQ POP1 PRKAR2A PRKCA PRKDC PRKX PRKY PRP4K
PSAT1 PSD3 PTPN11 RAB22A RAB2A RAB4A RASSF2 RBM8A RMND5A RNASEH1 RPL10 RPL37A SBNO1 SCAMP1 SCD SEL1L SERINC5 SFPQ SGPP1 SIK2 SKP2 SLC16A1 SLC23A2 SLC35D1 SLC38A1
SLC38A2 SLC39A6 SLC5A3 SLC7A1 SLC7A11 SLC9A6 SNHG14 SNN SNORA48 SNORA67 SNORA70 SNORD10 SNORD107 SNORD115-13 SNORD115-26 SNORD115-7 SNORD116-28 SNORD14C SNORD14D SNRPN SNX6 SOD2 SPATS2L SPCS3 SPHAR
SPRY4 SPTLC2 SS18L1 ST13 STAM SUB1 SYNCRIP TAF1D TBC1D12 TBC1D5 TBC1D9 TBL1XR1 TENT4A TFDP1 TGOLN2 THBS1 TIA1 TMED2 TMX4 TNPO1 TRIB2 UBE3C UBL3 UBXN7 UNC119B
URI1 USP22 USP34 USP46 USP7 ZC3HAV1 ZCCHC24 ZMAT3 ZNF106

Up in PC3 cells (514):
EGR1, FGD6, DMTF1, ICAM1, PER1, SNHG20, AMPD3, LOC81691, H4C5, STC2, INTS12, USP21, H2AC16, CDKN2AIP, ZNF571, BDNF, GAD1, IL1B, KLF2, CNOT4, FBXL12, CLCN6, DZANK1, TGDS, H3C1,
H2AC4, SNORD45B, H2AC17, H2AC8, ZNF446, RGS2, MEAK7, H1-3, TOGARAM1, ZNF202, LOC101060581, AGAP5, ZNF442, AGAP4, NEDD9, H2BC5, ID2, H2AC7, LOC101060389, LIF, MRPS31P5, MT1P3, H2AC6, H2AC11, MAST4,
H2AC13, PRR3, SPRY2, ZNF557, KLF4, BRD8, TRAF3IP2, H2AC19, THSD1, SLX1B-SULT1A4, ZMYND8, H4C6, AFG2B, ABTB2, H3C10, TBC1D3H, ARID4A, HEG1, SNAPC1, CEBPB, METTL22, CDC42EP3, HOXC6, H2AC18, C10orf88,
H4C4, CYP1B1, ZNF175, NOP14-AS1, ZNF606, BRAP, HOXA5, UPP1, ID1, ZNF222, LOC100129924, CSGALNACT1, H2BC9, KCNMB3, PATZ1, TOE1, PTPRN2, SMAD1, JUN, ZNF394, ZNF211, GATA6, LCMT2, ZNF180, MSH5,
ZNF184, MAFF, GADD45A, TPCN1, KHDRBS1, AGAP7P, H4C8, HRH1, C1orf50, PPL, CYP1A1, CXCL3, H4C1, BRF2, ZNF235, HOXA1, WDR5B, SMAD7, H4C13, MT1M, TNFRSF6B, PPM1D, SLC16A6, FBXL5, WDR73,
DLX2, MPPE1, KLF6, IL6, NKTR, C2orf42, ZSCAN32, DUSP1, RHOB, WHAMMP2, H1-2, NR1D2, TFAP2A, MYC, SNAI2, LRRC14, ZNF137P, CXCL2, CDKN1B, ZNF280D, AKAP12, ZNF133, AOPEP, LOC101060321, PLEKHF1,
TACC2, ZNF669, RAB20, SETDB1, CES2, IL11, NR3C1, SCARNA16, CHKB-CPT1B, ELF2, RGL1, PNRC1, GPATCH1, ID3, RCOR3, SFPQ, SNRK, ZNF274, HDAC9, ALKBH1, ZNF3, KLF5, ERV9-1, H3C6, ZNF134,
ZNF419, PEX12, SNORA18, SLC9A8, ZBTB48, HOXA9, IRF1, AHI1, SNHG17, GDF15, ZNF8, AGAP9, IER2, CEP135, RND3, BTN2A1, RIPK4, SAXO6, GRHL2, ZNF329, ELF1, ZKSCAN5, THUMPD2, ZNF250, H2BC8,
TBC1D3F, BCL6, H3C7, CLK1, DENND3, ENC1, EXOSC7, H2BC10, ARL14, MIR196B, NFIL3, SART3, PRDM4, PIM1, RBM48, RPUSD2, BCL10, GADD45B, VPS33B, PTHLH, AGAP11, SNORA40, GATA3, CPT1B, PDLIM2,
DXO, H3C12, MT1H, H3C2, SOCS2, THRA, DHRS3, OVGP1, RND1, ZNF23, H3C8, SLX1A-SULT1A3, DUSP5, CDKN1A, MSH5-SAPCD1, RSRC2, CENPC, STX1A, ZKSCAN4, TUT7, DNAJC12, PSPC1, TRIT1, KLF10, H2AC15,
GPATCH2, TRIM38, ARHGAP17, LOC101060181, KDM4D, TBC1D3C, AGAP6, BHLHE40, ZNF136, TUFT1, ZNF625-ZNF20, H2BC7, NFKBIA, ZNF34, DDB2, H3C3, PTX3, BAMBI, H2AC25, H1-0, SLC30A1, ROR1, RTEL1-TNFRSF6B, C1orf116, SLC12A7,
NCALD, DNMBP, KLHL26, PRKRIP1, JUNB, MED18, SCAF8, MAP2K3, ZNF7, KCNJ2, ETS2, ARL4C, STC1, SNORD5, LTB, CHTOP, SLC3A2, ODR4, DET1, BMS1P4, ATXN2, NUAK1, TXNIP, NFKBIE, HIVEP1,
H4C14, ZSCAN9, ASB7, POLI, NET1, YJU2B, ZNF79, JAG1, DHRS2, ACTMAP, SMOX, IKBKE, AP3S2, FNBP4, MYNN, SERTAD3, TRAF6, STYK1, DMBT1, SLC22A5, GMEB2, PRKAB1, SLC2A1, H4C16, GIN1,
ADORA2B, ETAA1, ZNF45, FOSL2, PMS2P3, SCYL3, BRD2, SH3TC1, ZNF239, ZSCAN16, TBX3, ACKR3, H1-4, UIMC1, DYRK3, PTBP2, AP5S1, EZH1, MIR1304, H4C12, BHLHE41, IL24, H2BC12L, SLC22A4, CEBPD,
PHLDA1, H2BC21, PDE4B, ZNF44, AKIP1, H4C9, RBM39, VDR, SNORA1, H4C15, BCL3, COIL, NR1D1, ZSCAN26, HSD17B7, THAP1, BMS1P1, INHBA, TIPARP, ZNF350, CLK4, CSNK1D, VEGFA, ZNF14, ZNF112,
CROCCP2, CWC25, ZNF16, PLAU, ZCCHC8, BMAL1, H2BC6, RPP38, ADPRM, KMO, H4C11, ELF3, ARID5B, PTGS2, HINFP, ARL4D, KIAA0753, ZNF85, CLK2, NUP42, AGAP10P, MAP3K14, ZNF443, ZNF696, RABGGTB,
ZFP36L1, NAV3, SULT1A3, TBC1D3, ADM, LOC100630923, H4C3, KANSL2, MTO1, WHAMMP3, TAF1D, FCMR, ZNF764, ZNF227, CCN1, ZNF767P, RAD52, DUSP10, H3C11, SAPCD1, MT1X, JMJD4, AMOTL2, PPP1R15A, SNORD45C,
AVPI1, SETD4, ZNF671, NUAK2, EGR2, BTN2A2, WHR1, H2BC4, NLRX1, ZNF586, TRMO, H4C2, POLG2, JARID2, ATF4, SIK1, CARD10, SHB, LRP5L, SCG5, TNFAIP3, ZBTB17, SULT1A4, PANK2, CITED2,
TRA2B, SNORA32, H1-10, SAT1, MID1IP1, TBC1D31, ADAM8, GPR87, ZMYM5, EFNA1, RELB, MT1F, CDC42EP2, CLDN14, ING3, FOSB, HSPBAP1, PTCD2, DDIT4, ZFP36, UVRAG, RASSF1, TGIF1, HOXA10-HOXA9, RBM5,
ZNF432, MCCC1, ZNHIT2, UGCG, CCNL1, ZNF408, ZNF304, ENOSF1, GEM, HES1, LOC100996792, HLX, TSC22D3, ZNF20, SNORD45A, BCOR, DLC1, ZKSCAN3, TSC22D1, KDM6A, PIK3CD, EDN1, H3C4, SNORA8, DCAF17,
DDIT3, ATF3, INAVA, IL6R, VCPKMT, H2AC12, TASP1, BIRC3, INTS6, ZNF692, IER3, FRMD4B, ZNF165, ARPIN-AP3S2

Compound: cephaeline
